Organism: Mus musculus
Source: Enrichr library RNAseq Automatic GEO Signatures Mouse
Set type: genes differentially expressed between conditions of a GEO RNA-seq study

Up-regulated or higher (250):
Abca1, Abcb7, Abi2, Acbd3, Acsl4, Adcy9, Afdn, Agps, Ankrd17, Ankrd28, Ankrd52, Ap3s1, Ap4e1, Apc, Aqr, Arfgef2, Arfgef3, Arhgap18, Arhgap21, Arhgap5, Arid1a, Armc2, Atm, Atp2a2, Atrx,
B3gnt2, Baz1a, Bclaf1, Bend4, Bhlhe41, Bicral, Birc6, Bptf, Braf, Cadm1, Calu, Canx, Casp8ap2, Cast, Ccdc82, Ccdc93, Cdk17, Cep85l, Cerk, Cfap53, Chd7, Chm, Cln8, Creb3l2, Dab2ip,
Dip2a, E2f3, Eif4g1, Entpd7, Fam135a, Fktn, Fmn1, Fnip2, Galnt3, Galnt4, Gfpt1, Gm10521, Gm15429, Gm15899, Gm17131, Gm17132, Gm20479, Gm20716, GM21750, GM21897, GM21962, Gm37515, Gm42718, Gm42785, Gm42927,
Gm44984, Gm5537, Gm9027, Gm9938, Golim4, Gpam, Gpr160, Gse1, Gtf2a1, Hcfc1, Heatr5a, Htt, Hyal1, Iffo2, Igf2r, Ing5, Rif1, Ints2, Itga4, Itpripl2, Kif16b, L3mbtl3, Lamc1, Lancl3, Lclat1,
Lcorl, Lhfpl2, Lmbrd2, Lonrf1, Lpgat1, Lrp8, Lrrc58, Luc7l2, Magt1, Map3k20, Pcm1, Mbd5, Mbnl2, Mbnl3, Mbtps2, Mdc1, Mdfic, Mims1, Mtf2, Mtfr1, Myo9a, Myof, Ncoa6, Ndst1, Nedd9,
Nek4, Nf1, Nktr, Npat, Nsd1, Nup153, Nup58, Nvl, Ogfod1, Opa1, Osbpl11, Padi2, Papss2, Pdik1l, Pds5a, Piezo1, Pign, Plcb1, Plcb4, Plcxd2, Plin2, Ppip5k2, Ppp1ccb, Ppp1r15b, Ppp1r3b,
Prkar2a, Prokr1, Prune1, Qki, R3hdm1, Rab3gap2, Rad54l2, Ralgapa1, Ranbp2, Rassf3, Rassf8, Rbm33, Rbm41, Rcor1, Rcor3, Rev1, Rev3l, Rfx3, Rfx7, Rhbdd1, Rufy2, Sccpdh, Sec23a, Sec24d, Selenoi,
Setd5, Skic3, Slain2, Slc16a1, Slc17a8, Slc29a3, Slc33a1, Slc35a3, Slc38a1, Slc6a6, Smarcc1, Snx27, Spg11, Sptbn2, Srp72, Srpk2, Stag2, Stk26, Svil, Syne1, Taf1, Tarbp1, Tbc1d14, Tbc1d9, Tcf12,
Tgfbrap1, Thada, Tigar, Tlk1, Tmed5, Tmem165, Tmem245, Tmem33, Tmem65, Tmem87b, Tmppe, Tnpo2, Tnrc6a, Tns3, Top1, Trim16, Tubgcp5, Tulp4, Ubr1, Uprt, Usf3, Usp24, Utp14b, Utrn, Vasn,
Wapl, Wdfy4, Wdr7, Wipf1, Xpo4, Xrn1, Zbed6, Zbtb20, Zdhhc21, Zeb2, Zfp11, Zfp182, Zfp236, Zfp280c, Zfp445, Zfp518a, Zfp558, Zfp608, Zfp626, Zfp667, Zfp81, Zfp871, Zfyve9, Zmpste24, Znrf3

Down-regulated or lower (250):
2310011J03Rik, 3110040N11Rik, Acd, Adora2b, AI837181, Alkbh4, Ap2s1, Apol7c, Arf5, Arl3, Arl5c, Arpc1a, Atp5mf, Atp5mj, Atp5pd, Atp5pf, B9d2, Bacc1, Bad, Bax, Bckdha, Bcl7b, Brk1, Brms1, Ccdc124,
Ccdc61, Cd177, Cd2bp2, Cdc37, Cdk5rap3, Ceacam10, Chmp2a, Chrac1, Ciao2b, Cisd3, Cmc2, Cnppd1, Cnpy2, Coa4, Commd1, Commd3, Commd4, Cox14, Cox16, Cox4i1, Cox6c, Cox7c, Coxfa4, Cpne8, Crcp,
Cryl1, Cyth2, D8Ertd738e, Dctn3, Ddt, Dexi, Dmac1, Dnajb5, Dnajc8, Dpm1, Dpm2, Dpm3, Dynll1, Dynlrb1, Edf1, Eif3k, Eif4e2, Elob, Eny2, Ess2, Exoc3l4, Fam174c, Fas, Fau, Fbxo6,
Foxp4, Frg1, GM20721, Gm3052, Gm5558, Gm8797, Gm9843, Gnas, Gpank1, Grcc10, Grhpr, Gsk3a, Gsn, Gtf2h5, H2az2, Hdgfl2, Hint2, Ifngr2, Ift20, Ift57, Il2rg, Ilk, Isoc2b, Josd2, Jpt1,
Katna1, Lamtor1, Lsm10, Mad2l2, Maf1, Map2k2, Me3, Med10, Med11, Med4, Micos10, Micos13, Miip, Mkks, Mpnd, Mpv17l2, Mrpl14, Mrpl41, Mrpl54, Mrps12, Mrps15, Mrps21, Ms4a7, Mtch1, Mtmr14,
Nagk, Napsa, Ndufa11, Ndufa13, Ndufa2, Ndufa3, Ndufa8, Ndufb10, Ndufb11, Ndufb9, Ndufv2, Necap2, Nedd8, Nosip, Nutf2, Ogfod2, Orai2, Otub1, Otud5, Park7, Pcbd2, Pde6d, Pdrg1, Pfdn5, Phax,
Pheta1, Pigyl, Pih1d1, Polr2j, Pomp, Pop7, Ppia, Ppp1r11, Ppp2r5d, Prkcsh, Prkrip1, Proser3, Psma4, Psmb1, Psmb4, Psmd4, Puf60, Pwwp3a, Pxmp4, Rbx1, Rela, Rgl2, Rgs3, Rpl13a, Rpl18,
Rpl19, Rpl24, Rpl27-ps3, Rpl34, Rpl36, Rpl37a, Rps13, Rps19, Rps21, Rps23, Rps26, Rps29, Rpsa-ps10, Rrad, Rtraf, S100a13, Sart1, Sem1, Serhl, Sf3b6, Slc25a38, Slc31a2, Smarcd2, Smim19, Snapc2,
Snf8, Snx17, Sri, Srsf9, Ssna1, St3gal4, Sumo1, Syngr2, Tapbpl, Tbc1d17, Tecr, Ten1, Tfpt, Thoc6, Timm17b, Tm2d2, Tmco6, Tmed1, Tmem222, Tmem234, Tmem256, Tmem51, Tomm7, Tpd52l2, Traf2,
Trappc1, Trip10, Trnau1ap, Tsen15, Tsr3, Tssc4, Tubb4b, Tubg1, Txnl4a, Ube2k, Ube2l3, Uck1, Uqcc3, Uqcr10, Uqcr11, Uqcrh, Usp50, Vamp5, Vdac3, Vps72, Whr1, Zcchc17, Zfand2b, Zfp277, Zfp511

Gene set: Sf2523 Pi3K Blocks Immunosuppression GSE123154 1
Study: GSE123154
